# Trp53inp2 OE mouse GSE54917 sample 572

Organism: Mus musculus
Source: Enrichr library Gene Perturbations from GEO
Set type: genes differentially expressed after knockdown, knockout, mutation or overexpression of the named gene
Resource: http://www.ncbi.nlm.nih.gov/geo/

Up-regulated or higher (320):
1110002E22Rik, 1700001O22Rik, 2310030G06Rik, 4930551O13Rik, 4932439E07Rik, 5730409N24Rik, 6030439D06Rik, 6030451C04Rik, 6720462K09Rik, 9430041P20Rik, A630035D09Rik, AA407782, Abca8b, Abtb2, Ackr3, Acot2, Acsf2, Acsl3, Actc1, Adamtsl3, Agt, Ahnak2, AI117581, AI317395, AI481207,
Akap1, Akap12, Angpt1, Ankrd1, Ankrd27, Ankrd37, Antxr1, Anxa5, Apold1, Aqp7, Ar, Arhgap24, Arhgap44, Arl10, Asb18, Asl, Atf3, Atp6v1a, Azin1, Bace2, Bag3, Basp1, BC068281, Bcl6b, Bhlhe40,
Bmp2k, Btnl9, C1galt1c1, Cbr2, Ccdc117, Ccn5, Cd200, Cd209f, Cd248, Cd34, Cd38, Cd44, Cd68, Cd93, Cdk18, Cep170, Cept1, Cerox1, Chad, Chek2, Chid1, Cish, Clic4, Cmtm6, Cnksr3,
Cnpy4, Col15a1, Col6a1, Col6a2, Col6a3, Coq10b, Cpeb1, Cpne2, Crispld2, Crlf1, Cyp4f39, Daglb, Ddit4l, Depdc7, Dhx37, Dkk3, Dlc1, Dnajb1, Dnm1, Dpysl2, Dpysl3, Dusp1, E430010N07Rik, Ebp, Eda2r,
Ednrb, Efhd2, Emilin2, Emp1, En1, Enah, Esrrg, Exph5, F2r, Fabp5, Fam110b, Fam234a, Fap, Fbn1, Fbxl15, Fbxw7, Flt3l, Fos, Fosb, Fosl2, Frrs1, Fzd7, Garem1, Gem, Gfpt2,
Gimap6, Glmp, Gm13889, Gm15122, Gm8615, Gng11, Gramd2b, H2ax, Hhatl, Hsp90aa1, Hspa1b, Hspa5, Htra4, Id1, Ift70b, Igtp, Il12a, Il15, Inpp4b, Insig1, Irgm1, Irgm2, Irs1, Irx3, Islr,
Itga1, Itga6, Itpkb, Junb, Kbtbd13, Kbtbd3, Kbtbd4, Kcng4, Kcnk5, Kdr, Kidins220, Klf2, Klf4, Klhl30, Klhl40, Kremen1, Lcmt2, Ldlrad3, Lgals3bp, Lgi2, LHFP, Lnx2, Loxl1, Lyrm4, Mad2l1bp,
Man2b1, Manf, Map1b, Gck, Marcks, Med7, Meox2, Mettl18, Mettl8, Micu1, Miga2, Mob3a, Mogs, Mpped2, Mrgprh, Mrm1, Mrm2, Mrtfa, Msn, Mss51, Mustn1, Myadm, Myh10, Myod1, Nedd9,
Nfatc2, Nhlrc1, Ninj1, Notch3, Noxred1, Npnt, Nr4a1, Nr4a3, Nrp1, Nt5dc2, Ociad2, Olfm1, Id3, Otud1, P4ha2, Pam, Paqr9, Parp10, Pax7, Pcdh19, Pde10a, Pdpn, Pex26, Pf4, Pfkfb3,
Phospho1, Pkdcc, Plce1, Pld3, Plekhb1, Plekhf1, Pnck, Rbp7, Polr2h, Pomgnt2, Ppargc1b, Ppp1r10, Ppp1r27, Ppp1r3d, Prelp, Prickle1, Prkaa1, Ptpn3, Pwwp2b, Rab11fip5, Rab15, Rab20, Rab26os, Rab33b, Rasd2,
Rdh13, Rgcc, Rhpn2, Rnf26, Rnf31, Scpep1, Serpine1, Sertad4, Sfxn3, Shisa2, Six4, Slc10a3, Slc16a6, Slc1a1, Slc20a1, Slc25a25, Slc26a1, Slc28a2, Slc38a7, Slc4a3, Slc71a2, Slc7a2, Snai3, Socs2, Spry4,
Spsb4, St8sia5, Stk10, Stom, Synpo2l, Tbc1d4, Tcim, Tek, Tgfb3, Tigar, Tm2d3, Tmem131l, Tmem170, Tmem185b, Tmem204, Tmem37, Tnfrsf12a, Tnfrsf19, Lcp1, Tpra1, Trmt5, Trmt61a, Tshz1, Tspan6, Ubiad1,
Uchl1, Usp28, Vtn, Wdr59, Wdr89, Wnt9a, Wwtr1, Xbp1, Xirp1, Zbtb1, Zfp27, Zfp341, Zfp346, Zfp385b, Zfp568, Zfp770, Zfp827, Zfp932, Zfp954, Zrsr2-ps1

Down-regulated or lower (279):
Zmym5, Dpp8, 5830454E08Rik, Gadd45g, Rhbdl3, Ca5b, Cyp26b1, Dhdh, AI480526, 5730433N10Rik, Cyp2e1, Cblb, Rbp4, 4930553P18Rik, Lsm14b, Slc25a22, Cfd, LOC74457, 2810416G20Rik, Adhfe1, Prxl2a, Msc, 9530085L11Rik, Per2, 4930513N20Rik,
Tecpr2, Sprr1a, Gabrr2, Wbp1l, Slc36a2, Hoxb5, Hmgb3, Jph1, Peg3, Slc43a3, Doc2b, Ucp1, Srsf7, Gramd1b, Mrpl27, Snrpd1, Bcat2, H3c11, AI415467, 9530006C21Rik, 5033430J17RIK, Gnmt, Xpnpep3, Klf12, Fancd2os,
Retn, Cecr2, Galnt15, 4933431K14Rik, Senp2, C77070, Adipoq, GM19651, Acp5, Pde4dip, AW050198, Ppp1r3a, 2310065F04Rik, Dnph1, Sned1, Sptssa, Slc2a3, Pfkfb1, Lmo4, 2810047F03Rik, 2310007J06Rik, 1600020E01Rik, Cdkl4, Ces1d, Spns2,
Ctxn3, Cd163, Ppara, 9430098F02Rik, Cdo1, H2-Q10, Cyp2f2, Hacd2, Acer2, Lrg1, Hmox1, Cd1d1, Arxes2, Noct, 2310015A10Rik, Zfhx3, Mocs1, C77649, Acaa1b, Phf10, G0s2, Pik3r1, Cdh4, 2510019K15Rik, BB144871,
Kcnb1, Mettl21e, Asb15, Tango2, Igsf8, Epop, Kcnip2, Pdgfc, Mpp3, Chaserr, Pex39, Il6ra, Cebpa, Gadd45a, 4833432E10Rik, Cd164, Man2a2, Cfap36, Ift27, Reep1, 6030422H21Rik, Scd1, Wnt4, Ddah1, Tbx15,
Usp2, Gpt2, Nfkbiz, Mbip, Zfp423, Rpl22l1, Eif5, Slc1a5, Gatc, Abi1, Musk, Tmem45b, Dnase2a, Ppp1r3c, Lgals3, Acr, Sult1a1, Asns, H2bc21, Wfdc21, Sprr1b, Stx16, Anp32a, Mybph, 5430406J06Rik,
4930466F19Rik, Hsd17b12, Rc3h1, 1500015A07Rik, Phf7, Apobec3, Glb1l2, Syne1, Aldh3a1, 2610011E03Rik, 4832441B07Rik, Arrdc2, Tfdp2, Cidea, 5330406M23Rik, AL023051, Pnmt, Bmal1, Pde3b, Hlf, Csad, Zfp536, Slc43a1, Pnet-ps, Flvcr1,
2610042L04Rik, Ifi27l2a, 1700100M05Rik, Pdp1, Ppm1k, Tmem117, Mn1, Cytl1, Rassf4, Tbc1d1, H2-Q4, Lep, 1700037F03Rik, Coq2, Prom1, Klf15, 2310001K24Rik, Cirbp, Smarca2, Hr, Ncmap, Cacna2d1, Hp, Tfcp2l1, 2810001A02Rik,
Clk1, Acvr1b, Gphn, 2310015K22Rik, Cd27, Dusp7, Gucd1, D230040A04Rik, 2310068C19Rik, Atp11b, Trp53inp1, Aff1, Cped1, 8430437O03Rik, Prodh, Fbxo9, Prkar2b, Arrdc3, Tro, Pdp2, Nfil3, Apex2, Mup1, 2310016D03Rik, C430003N24Rik,
Dram1, Mid1ip1, Apobec1, Map3k6, 1700012D01Rik, Egfl7, BC025933, Fam107a, Hivep2, Lcn2, Zfp503, H60b, Uimc1, Pygl, Prima1, Neat1, C77673, S1pr4, Rnf125, Trf, D930003E18Rik, Fasn, Golm1, Klhl33, Tmem191,
Glt28d2, Snx2, Cntfr, Cyb5a, Tmem82, Snord22, AI428301, Mertk, Slc7a8, Ctcflos, Gm9757, Ube2u, Mmd, Fah, Lsm4, Dbt, A830039N20Rik, Lgals4, Fnbp4, 5830407P18Rik, Mocs2, Bmf, Tiparp, Slc30a2, C76628,
Bnip3l, 9430034N14Rik, Gas5, Trarg1

Study: GSE54917
